Organism: Homo sapiens
Source: Harmonizome dataset Tahoe Therapeutics Tahoe 100M Perturbation Atlas
Set type: drug perturbation
Association: gene-drug perturbation associations by differential expression of gene following drug perturbation
Measurement: gene expression by RNA-seq

Increased expression (100):
HSP90AB1, HSP90B1, EEF2, ETS1, TTR, PABPC1, RPS3, SRRM2, HSPA5, ZFP36L1, CAMSAP2, RPL4, IQCJ-SCHIP1, GOLGA4, SERPINE1, CREB5, EGR1, CAPRIN2, TRIB1, LARS1, ZEB1, LAMB3, SETD5, MCTP1, BHLHE40,
EIF4B, IARS1, ANK2, NPTN, NFAT5, P4HB, GARS1, SQSTM1, JMJD1C, CORO1C, KIF1B, RBFOX2, ATM, BAZ1A, NSMCE2, DENR, SHC1, VAPA, EIF3A, TUT7, DNAJC2, TNFRSF10D, ATF4, CD68, SRSF11,
PPP1R15A, TAB2, ENO2, USP9X, KTN1, AFF3, ESF1, BIRC3, YBX1, USO1, FOSL1, CNOT4, SMG1, KCNK1, CD164, UBXN4, NFKBIA, TAF1D, SCFD1, SPTAN1, RIOK2, PHLDA1, CLTC, CDC27, HDLBP,
TLN1, KRIT1, RPS12, CCNC, DYNLRB1, RPS15A, PPP1CC, NKTR, BOD1L1, STAG2, LDHA, PPP2R3A, NDRG1, HGS, TOR1AIP2, CSDE1, BRD4, AKAP9, ATXN2L, PRRC2A, RPL13A, AMPD3, ARHGAP12, EXT1, MPHOSPH6

Decreased expression (100):
- MT2A (metallothionein 2A)
- GAPDH (glyceraldehyde-3-phosphate dehydrogenase)
- TPT1 (tumor protein, translationally-controlled 1)
- DLC1 (DLC1 Rho GTPase activating protein)
- FRMD6 (FERM domain containing 6)
- RPL8 (ribosomal protein L8)
- ZNF438 (zinc finger protein 438)
- RPLP1 (ribosomal protein lateral stalk subunit P1)
- RPS6 (ribosomal protein S6)
- RPL35A (ribosomal protein L35a)
- SMURF2 (SMAD specific E3 ubiquitin protein ligase 2)
- HNRNPA2B1 (heterogeneous nuclear ribonucleoprotein A2/B1)
- RPL12 (ribosomal protein L12)
- RPL7A (ribosomal protein L7a)
- PTMA (prothymosin alpha)
- ACTG1 (actin gamma 1)
- RPS27A (ribosomal protein S27a)
- RPS25 (ribosomal protein S25)
- TM4SF1 (transmembrane 4 L six family member 1)
- RPS21 (ribosomal protein S21)
- TEAD1 (TEA domain transcription factor 1)
- RPLP0 (ribosomal protein lateral stalk subunit P0)
- STAT1 (signal transducer and activator of transcription 1)
- RPL34 (ribosomal protein L34)
- SAMD4A (sterile alpha motif domain containing 4A)
- ALCAM (activated leukocyte cell adhesion molecule)
- EIF2AK2 (eukaryotic translation initiation factor 2 alpha kinase 2)
- FAF1 (Fas associated factor 1)
- RPL36A (ribosomal protein L36a)
- IFI16 (interferon gamma inducible protein 16)
- RPS29 (ribosomal protein S29)
- FLNB (filamin B)
- MTAP (methylthioadenosine phosphorylase)
- ZBTB20 (zinc finger and BTB domain containing 20)
- NAP1L1 (nucleosome assembly protein 1 like 1)
- DIAPH3 (diaphanous related formin 3)
- SLC38A2 (solute carrier family 38 member 2)
- DEK (DEK proto-oncogene)
- RPS24 (ribosomal protein S24)
- ANTXR2 (ANTXR cell adhesion molecule 2)
- S100A9 (S100 calcium binding protein A9)
- NABP1 (nucleic acid binding protein 1)
- ATAD2 (ATPase family AAA domain containing 2)
- RPL7 (ribosomal protein L7)
- HNRNPU (heterogeneous nuclear ribonucleoprotein U)
- RPS19 (ribosomal protein S19)
- TPM4 (tropomyosin 4)
- ANXA2 (annexin A2)
- SPIDR (scaffold protein involved in DNA repair)
- IMMP2L (inner mitochondrial membrane peptidase subunit 2)
- BNC2 (basonuclin zinc finger protein 2)
- RPS8 (ribosomal protein S8)
- PARP14 (poly(ADP-ribose) polymerase family member 14)
- MKLN1 (muskelin 1)
- ARHGAP22 (Rho GTPase activating protein 22)
- EFNB2 (ephrin B2)
- SON (SON DNA and RNA binding protein)
- RPL30 (ribosomal protein L30)
- PTGES3 (prostaglandin E synthase 3)
- RPS23 (ribosomal protein S23)
- IFI6 (interferon alpha inducible protein 6)
- DDAH1 (dimethylarginine dimethylaminohydrolase 1)
- APP (amyloid beta precursor protein)
- RPS15 (ribosomal protein S15)
- PA2G4 (proliferation-associated 2G4)
- RPS4X (ribosomal protein S4 X-linked)
- RPL15 (ribosomal protein L15)
- RUNX1 (RUNX family transcription factor 1)
- RPL19 (ribosomal protein L19)
- PARD3 (par-3 family cell polarity regulator)
- SMC4 (structural maintenance of chromosomes 4)
- RPL32 (ribosomal protein L32)
- SSR3 (signal sequence receptor subunit 3)
- RPL38 (ribosomal protein L38)
- B2M (beta-2-microglobulin)
- NPM1 (nucleophosmin 1)
- DNAJA1 (DnaJ heat shock protein family (Hsp40) member A1)
- LPP (LIM domain containing preferred translocation partner in lipoma)
- RPLP2 (ribosomal protein lateral stalk subunit P2)
- ACSL4 (acyl-CoA synthetase long chain family member 4)
- ACACA (acetyl-CoA carboxylase alpha)
- HSP90AA1 (heat shock protein 90 alpha family class A member 1)
- KRR1 (KRR1 small subunit processome component)
- AHNAK (AHNAK nucleoprotein)
- FMNL2 (formin like 2)
- GPHN (gephyrin)
- MYL12B (myosin light chain 12B)
- KPNB1 (karyopherin subunit beta 1)
- RPL35 (ribosomal protein L35)
- RRM2 (ribonucleotide reductase regulatory subunit M2)
- TUBB4B (tubulin beta 4B class IVb)
- SRPK2 (SRSF protein kinase 2)
- RPS11 (ribosomal protein S11)
- SAMD12 (sterile alpha motif domain containing 12)
- FBXO11 (F-box protein 11)
- CMSS1 (cms1 ribosomal small subunit homolog)
- MT1X (metallothionein 1X)
- MAP4 (microtubule associated protein 4)
- ADAMTS6 (ADAM metallopeptidase with thrombospondin type 1 motif 6)
- TRIO (trio Rho guanine nucleotide exchange factor)

Set: SBI-0640756_RKO
SBI-0640756 perturbation in RKO cell line (Tahoe Therapeutics)
